# BRD-K44100512_KIN001-043_A375_24_h_1.11_um

Organism: Homo sapiens
Source: Harmonizome dataset LINCS L1000 CMAP Signatures of Differentially Expressed Genes for Small Molecules
Set type: small molecule perturbation
Association: gene-small molecule associations by differential expression of gene following small molecule perturbation
Measurement: gene expression by L1000 assay

Increased expression (90):
- AGT (angiotensinogen)
- AKR1B10 (aldo-keto reductase family 1 member B10)
- ALDH2 (aldehyde dehydrogenase 2 family member)
- ALOX5AP (arachidonate 5-lipoxygenase activating protein)
- ARHGEF3 (Rho guanine nucleotide exchange factor 3)
- ARL4C (ARF like GTPase 4C)
- ARMCX3 (armadillo repeat containing X-linked 3)
- ASNS (asparagine synthetase (glutamine-hydrolyzing))
- ASS1 (argininosuccinate synthase 1)
- ATF5 (activating transcription factor 5)
- BAMBI (BMP and activin membrane bound inhibitor)
- BMP4 (bone morphogenetic protein 4)
- CANX (calnexin)
- CARS1 (cysteinyl-tRNA synthetase 1)
- CCL2 (C-C motif chemokine ligand 2)
- CCL8 (C-C motif chemokine ligand 8)
- CCN3 (cellular communication network factor 3)
- CHAC1 (ChaC glutathione specific gamma-glutamylcyclotransferase 1)
- CHGB (chromogranin B)
- CHRNA3 (cholinergic receptor nicotinic alpha 3 subunit)
- CLEC11A (C-type lectin domain containing 11A)
- CLGN (calmegin)
- CXCL5 (C-X-C motif chemokine ligand 5)
- CXCL8 (C-X-C motif chemokine ligand 8)
- DACH1 (dachshund family transcription factor 1)
- DDIT3 (DNA damage inducible transcript 3)
- ERAP2 (endoplasmic reticulum aminopeptidase 2)
- FAS (Fas cell surface death receptor)
- FAT1 (FAT atypical cadherin 1)
- FHL2 (four and a half LIM domains 2)
- GARS1 (glycyl-tRNA synthetase 1)
- GDF15 (growth differentiation factor 15)
- GPX2 (glutathione peroxidase 2)
- GUCY1A1 (guanylate cyclase 1 soluble subunit alpha 1)
- HES1 (hes family bHLH transcription factor 1)
- HGD (homogentisate 1,2-dioxygenase)
- JAG1 (jagged canonical Notch ligand 1)
- KAZN (kazrin, periplakin interacting protein)
- LAMP2 (lysosome associated membrane protein 2)
- LAMP5 (lysosome associated membrane protein 5)
- LARP1 (La ribonucleoprotein 1, translational regulator)
- LGR5 (leucine rich repeat containing G protein-coupled receptor 5)
- LPXN (leupaxin)
- LRRN3 (leucine rich repeat neuronal 3)
- MID1IP1 (MID1 interacting protein 1)
- MINDY1 (MINDY lysine 48 deubiquitinase 1)
- MMP7 (matrix metallopeptidase 7)
- MSLN (mesothelin)
- MTSS1 (MTSS I-BAR domain containing 1)
- MYO10 (myosin X)
- NMNAT2 (nicotinamide nucleotide adenylyltransferase 2)
- NQO1 (NAD(P)H quinone dehydrogenase 1)
- NUPR1 (nuclear protein 1, transcriptional regulator)
- PCK2 (phosphoenolpyruvate carboxykinase 2, mitochondrial)
- PGD (phosphogluconate dehydrogenase)
- PHYH (phytanoyl-CoA 2-hydroxylase)
- PMAIP1 (phorbol-12-myristate-13-acetate-induced protein 1)
- PON2 (paraoxonase 2)
- PRSS3 (serine protease 3)
- PSAT1 (phosphoserine aminotransferase 1)
- PTGS2 (prostaglandin-endoperoxide synthase 2)
- PYCR1 (pyrroline-5-carboxylate reductase 1)
- RCN1 (reticulocalbin 1)
- RET (ret proto-oncogene)
- RHOB (ras homolog family member B)
- RPP38 (ribonuclease P/MRP subunit p38)
- SCD5 (stearoyl-CoA desaturase 5)
- SCG2 (secretogranin II)
- SEC63 (SEC63 protein translocation regulator)
- SELENBP1 (selenium binding protein 1)
- SLC1A4 (solute carrier family 1 member 4)
- SLC3A2 (solute carrier family 3 member 2)
- SLC7A11 (solute carrier family 7 member 11)
- SLPI (secretory leukocyte peptidase inhibitor)
- SMARCA2 (SWI/SNF related BAF chromatin remodeling complex subunit ATPase 2)
- SNAP25 (synaptosome associated protein 25)
- SOX4 (SRY-box transcription factor 4)
- SPTAN1 (spectrin alpha, non-erythrocytic 1)
- STMN2 (stathmin 2)
- SYT1 (synaptotagmin 1)
- TARS1 (threonyl-tRNA synthetase 1)
- TCIM (transcriptional and immune response regulator)
- TDO2 (tryptophan 2,3-dioxygenase)
- TIPARP (TCDD inducible poly(ADP-ribose) polymerase)
- TPD52L1 (TPD52 like 1)
- TSC22D1 (TSC22 domain family member 1)
- VLDLR (very low density lipoprotein receptor)
- VPS28 (VPS28 subunit of ESCRT-I)
- VSNL1 (visinin like 1)
- ZDHHC11 (zDHHC palmitoyltransferase 11)

Decreased expression (103):
- ASPN (asporin)
- ERBB3 (erb-b2 receptor tyrosine kinase 3)
- SRPX (sushi repeat containing protein X-linked)
- H4C3 (H4 clustered histone 3)
- ALDH1A3 (aldehyde dehydrogenase 1 family member A3)
- AXL (AXL receptor tyrosine kinase)
- FABP7 (fatty acid binding protein 7)
- HPRT1 (hypoxanthine phosphoribosyltransferase 1)
- ASPM (assembly factor for spindle microtubules)
- FABP4 (fatty acid binding protein 4)
- RPA3 (replication protein A3)
- RRM2 (ribonucleotide reductase regulatory subunit M2)
- MT1X (metallothionein 1X)
- COL2A1 (collagen type II alpha 1 chain)
- UGCG (UDP-glucose ceramide glucosyltransferase)
- MT1E (metallothionein 1E)
- CSGALNACT1 (chondroitin sulfate N-acetylgalactosaminyltransferase 1)
- MXRA7 (matrix remodeling associated 7)
- BNIP3L (BCL2 interacting protein 3 like)
- KRT17 (keratin 17)
- SNAI2 (snail family transcriptional repressor 2)
- TOP2A (DNA topoisomerase II alpha)
- CD9 (CD9 molecule)
- TSPAN4 (tetraspanin 4)
- H1-2 (H1.2 linker histone, cluster member)
- FSTL1 (follistatin like 1)
- CYP4B1 (cytochrome P450 family 4 subfamily B member 1)
- TIMP3 (TIMP metallopeptidase inhibitor 3)
- IGHM (immunoglobulin heavy constant mu)
- EMP1 (epithelial membrane protein 1)
- COL1A2 (collagen type I alpha 2 chain)
- SCGB1D2 (secretoglobin family 1D member 2)
- SMAD3 (SMAD family member 3)
- SNX10 (sorting nexin 10)
- 1060P11.3
- GAS1 (growth arrest specific 1)
- IGL (immunoglobulin lambda locus)
- NDC80 (NDC80 kinetochore complex component)
- STMN1 (stathmin 1)
- MAGEA3 (MAGE family member A3)
- LY6D (lymphocyte antigen 6 family member D)
- FLRT2 (fibronectin leucine rich transmembrane protein 2)
- TUSC3 (tumor suppressor candidate 3)
- MMP10 (matrix metallopeptidase 10)
- CLEC2B (C-type lectin domain family 2 member B)
- KRT13 (keratin 13)
- FST (follistatin)
- ID4 (inhibitor of DNA binding 4)
- PEG3 (paternally expressed 3)
- INHBA (inhibin subunit beta A)
- SPARCL1 (SPARC like 1)
- POLE2 (DNA polymerase epsilon 2, accessory subunit)
- TUBB2A (tubulin beta 2A class IIa)
- DCN (decorin)
- CD59 (CD59 molecule (CD59 blood group))
- MT1G (metallothionein 1G)
- RGS2 (regulator of G protein signaling 2)
- CCNA2 (cyclin A2)
- NUSAP1 (nucleolar and spindle associated protein 1)
- LHFPL6 (LHFPL tetraspan subfamily member 6)
- CAVIN1 (caveolae associated protein 1)
- EFEMP1 (EGF-like fibulin extracellular matrix protein 1)
- CCN2 (cellular communication network factor 2)
- TAGLN (transgelin)
- MT1HL1 (metallothionein 1H like 1)
- COL4A2 (collagen type IV alpha 2 chain)
- MAGEA12 (MAGE family member A12)
- PRSS23 (serine protease 23)
- TMSB15A (thymosin beta 15A)
- DLGAP5 (DLG associated protein 5)
- PLK1 (polo like kinase 1)
- CTNNAL1 (catenin alpha like 1)
- E2F2 (E2F transcription factor 2)
- TXNIP (thioredoxin interacting protein)
- TPM1 (tropomyosin 1)
- S100A7 (S100 calcium binding protein A7)
- PDLIM4 (PDZ and LIM domain 4)
- ANK3 (ankyrin 3)
- CDCA3 (cell division cycle associated 3)
- ACSL3 (acyl-CoA synthetase long chain family member 3)
- APOD (apolipoprotein D)
- SGK1 (serum/glucocorticoid regulated kinase 1)
- CCNB2 (cyclin B2)
- CTSV (cathepsin V)
- MT1F (metallothionein 1F)
- ITGA6 (integrin subunit alpha 6)
- CCN1 (cellular communication network factor 1)
- FGFR3 (fibroblast growth factor receptor 3)
- EIF5A (eukaryotic translation initiation factor 5A)
- TNNT1 (troponin T1, slow skeletal type)
- CAV1 (caveolin 1)
- ESPL1 (extra spindle pole bodies like 1, separase)
- SPARC (secreted protein acidic and cysteine rich)
- YWHAE (tyrosine 3-monooxygenase/tryptophan 5-monooxygenase activation protein epsilon)
- TUBB6 (tubulin beta 6 class V)
- TMT1A (thiol methyltransferase 1A)
- IFRD2 (interferon related developmental regulator 2)
- MOK (MOK protein kinase)
- GABRP (gamma-aminobutyric acid type A receptor subunit pi)
- LYPD3 (LY6/PLAUR domain containing 3)
- FXYD3 (FXYD domain containing ion transport regulator 3)
- SEC14L1 (SEC14 like lipid binding 1)
- IGFBP7 (insulin like growth factor binding protein 7)
